Organism: Homo sapiens
Source: Enrichr library LINCS L1000 Chem Pert Consensus Sigs
Set type: genes differentially expressed after treatment with a drug or compound
Resource: https://maayanlab.cloud/sigcom-lincs/#/Download

Up-regulated or higher (249):
ABHD2, ACO1, ACOT7, ACTG2, ADA, ADH1B, AGT, AHNAK, AHNAK2, AKAP12, ALCAM, ALDH1A2, ANKMY2, ANKRD46, AOX1, AP3S1, APOB, AREG, ARHGAP29, ARHGEF3, ARL3, ARL6IP5, ASPH, ASRGL1, ATP1B1,
ATP2B4, ATP6V0B, BAMBI, BLVRA, BNIP3L, C3, CAMK2N1, CAP1, CD1E, CD55, CD99, CDKN3, CDR2, CETN2, CGA, CHP1, CILP, COBL, COL15A1, CORO1A, CORO1C, CPA3, CR2, CREB3L2, CTSC,
CTSH, CYB5A, CYFIP2, DAB2, DAPK1, DEFA5, DGKA, DHRS2, DHRS3, DHRS7, DHRS9, DPYSL2, ECI2, ECM1, EFCAB14, EIF5A, ELK3, ELOB, ELOVL5, EMP2, ENPEP, EPB41L2, EPN2, ERBB4, EZR,
F3, FABP4, FBLN5, FBN2, FGD6, FHIT, FILIP1L, FLRT2, FN1, FOXO4, FRMD4B, FYB1, FYN, GALNT6, GCA, GCH1, GDE1, GLO1, GLRX, GNAI1, GNAL, GNG11, GPC3, GPRC5A, GRK5,
GSTA4, HCFC1R1, HECA, HMG20B, HMGA2, HMGCS1, HOPX, HPGD, HSPB8, IDI1, IFI6, IFNGR1, IGF2BP3, IL1RAP, IL6ST, ITM2A, ITM2C, JPT1, KDM5B, KIAA0040, KIF5C, KIT, LGALS1, LIPA, LPCAT1,
LPIN1, LPXN, LRRC17, LYZ, MALL, MAN1A1, MAPKAPK2, MBD2, MCUB, METRN, MMD, MME, MNAT1, MPZL1, MRTFB, MSMO1, MTUS1, MVP, MXRA7, MYBL1, MYH10, MYOF, NAT1, NDRG1, NET1,
NHERF1, NME7, NOTCH2, NPY1R, NR2F2, NRGN, OGN, OPHN1, OSBPL10, OSBPL3, OSR2, P2RX5, PALLD, PAM, PAPSS2, PEG10, PFKFB3, PIK3C2B, PKIG, PLA2G15, PLA2G2A, PLAAT3, PLLP, PLN, PLS1,
PNMA2, PRCP, PRKACB, PRKAG2, PRKAR2B, PRKCA, PRKD3, PRRG1, PTGER2, PTPRG, RAB11FIP1, RAB29, RAB31, RAB5IF, RAP1GAP, RASSF2, REG3A, REXO2, RGS10, RGS13, RHOBTB3, RNF128, RPS6KA3, RRS1, RTN3,
S100A11, SCD5, SCNN1A, SEPHS2, SERPINA5, SERPINB2, SERPINE2, SFRP4, SGCE, SGK1, SLC1A1, SLC46A3, SNRNP25, SORL1, SPON1, SPRED2, SQLE, SQOR, ST3GAL5, STK17A, STXBP1, SYNE1, TBPL1, TCF21, TES,
TFPI, TFPI2, TIMM9, TM7SF2, TMEM100, TMEM123, TMSB15A, TNC, TNNT1, TOX, TPD52, TRAM1, TSPAN13, TTC9, TUBB4A, UBE2L6, UCP2, WT1, WWTR1, ZBTB18, ZFP36L1, ZNF277, ZNF706, ZW10

Down-regulated or lower (245):
ABHD14A, ACADVL, ACYP2, ADGRA3, ADI1, AK4, AKR7A2, ALDH5A1, ALG13, ANP32B, AOPEP, APOBEC3B, ARAF, ARHGAP44, ARMCX2, ARNT2, ASNS, ASPSCR1, ASS1, ATF1, ATF3, ATF4, ATF5, ATP5MC2, AUTS2,
BCAS2, BCL7B, BRD1, BRD8, BTG1, C2CD5, CACNA1A, CAD, CASC3, CBS, CCL4, CD44, CFB, CHAC1, CHI3L1, CLPX, COCH, COL18A1, COL1A2, COL3A1, COL4A2, COL4A5, COL5A2, COL6A1, COL6A2,
COL6A3, COL9A2, COMT, CRABP1, CRYAB, CSAD, CX3CL1, CXCL10, CXCL11, CXCL12, CXCL9, CYP1B1, DDIT4, DDX21, DEFB1, DMAC2L, DSP, DUSP2, ECPAS, ENO3, EPB41L4B, EPCAM, EPHA3, ERMAP, ERP29,
F8, FAIM, FERMT1, FKBP11, FOSL2, FUS, FXYD3, FZD7, GABRP, GAL, GGA1, GPR183, GPX2, GPX7, GREM2, GSAP, GSTT1, GSTZ1, GTPBP8, HERPUD1, HLA-DPA1, HLA-DQA1, HMGB1, HTRA1, ID1,
ID4, ING3, INHBB, INHBE, INPP1, IRAK1, IRS2, ITGBL1, IVD, IVNS1ABP, JADE2, JCHAIN, KEAP1, KRT14, KRT15, KRT16, KRT17, KRT23, KRT5, KRT7, LANCL2, LIG1, LPL, LTF, LY75,
MAP3K4, MDK, MECOM, MEPCE, MMP7, MSL1, MSRA, MT1F, MT1G, MT1M, MTHFD2, MXRA8, NAXD, NEFH, NEK3, NES, NFKB1, NFKBIA, NINL, NIT2, NOL3, NUDT15, OBSL1, ODC1, OGFOD3,
ORC1, P4HTM, PAN2, PARVB, PBLD, PCBD1, PDGFA, PENK, PER1, PFKL, PGAP3, PHGDH, PIGB, PILRB, PIP, PLA2G4C, PLBD1, PLP2, PMF1, POSTN, PPFIBP2, PQBP1, PRDX2, PRPF3, PRR16,
PSAT1, PTN, PTX3, RAB4A, RALGDS, RBM3, RCN1, RELB, RFX5, RIOX2, RPL10, RRP12, RTP4, SELENBP1, SEMA4C, SENP6, SERPINH1, SETD6, SHMT2, SIK1, SIRT3, SLC16A1, SLC16A5, SLC25A13, SLC25A14,
SLC38A1, SLC39A14, SLC3A2, SLC5A6, SLC7A1, SLC7A11, SORBS2, SORBS3, SOX9, SPAG7, SPATA20, SQSTM1, STAG2, STC2, STEAP3, SUMO3, TDG, TENM1, THNSL2, TIMM17B, TMEM176A, TMEM176B, TNFAIP2, TP53, TP53I3,
TP63, TRAF1, TRIM29, TSPO, TTC38, UFC1, UPF3A, UPF3B, USP11, UTP14A, VEGFA, VTCN1, WDR13, WDR45, ZBED1, ZIC1, ZNF140, ZNF239, ZNF331, ZNF512B

Set: Pyroxamide
